flutamide-2358
Homo sapiens, Harmonizome dataset CMAP Signatures of Differentially Expressed Genes for Small Molecules

Set type: small molecule perturbation
Association: gene-small molecule associations by differential expression of gene following small molecule perturbation
Measurement: gene expression by microarray

Increased expression (99):
ABCB6, ABI2, ADORA1, AIRE, APBB2, AQP7, ARID3B, ARL4C, ARRB1, ATP10B, CADM3, CASP10, CD82, CHRNB2, CMKLR2, COL4A1, CSF2RA, CSRP2, DCLK2, DCT, DIMT1, DMC1, DOCK9, DUSP8, E2F4,
EGR1, EPHA1, EPHB6, EXOC7, FBLN1, FGL1, FTH1, FUS, GATA3, GPX2, HTR1B, IFNA17, IGLJ3, INPP1, IRF2BP1, IVD, JAK3, KIF1A, LARP4B, LIMD2, LOC284244, LY6G6C, MAN1B1, MARCKS, MARK4,
MIR9-1HG, MLLT10, MOBP, MRNIP, MYLK, MYO1C, NEB, NFATC1, NFE2L3, NRP1, OPRPN, OR7E47P, PBX2, PEG3, PHC3, PLA2G7, PLK3, PPARD, PPM1H, PPP2R5C, PTAFR, QTGAL, RARA, RFPL3, RGS19,
RHBDF2, RIN3, RNPEPL1, RUFY3, SCN2B, SH2B1, SIDT2, SLC20A2, SLC5A2, SLIT1, SMARCA1, SSH3, SSX3, STC2, SYNJ2, TBC1D30, TEX261, TIMM8A, TLE3, TNFAIP6, TRIM23, TSPYL2, ZNF589, ZNF862

Decreased expression (99):
- ACP3 (acid phosphatase 3)
- RAB5B (RAB5B, member RAS oncogene family)
- LXN (latexin)
- OGDH (oxoglutarate dehydrogenase)
- CCDC6 (coiled-coil domain containing 6)
- IFT81 (intraflagellar transport 81)
- ATPAF2 (ATP synthase mitochondrial F1 complex assembly factor 2)
- TRIM26 (tripartite motif containing 26)
- METTL2B (methyltransferase 2B, tRNA N3-cytidine)
- MLPH (melanophilin)
- C6orf47 (chromosome 6 open reading frame 47)
- PIR (pirin)
- ZMAT5 (zinc finger matrin-type 5)
- TPCN1 (two pore segment channel 1)
- DYRK3 (dual specificity tyrosine phosphorylation regulated kinase 3)
- MAPK3 (mitogen-activated protein kinase 3)
- DYM (dymeclin)
- CDK3 (cyclin dependent kinase 3)
- TOR4A (torsin family 4 member A)
- ZNF668 (zinc finger protein 668)
- AEN (apoptosis enhancing nuclease)
- WT1-AS (WT1 antisense RNA)
- SMR3A (submaxillary gland androgen regulated protein 3A)
- ACTR3B (actin related protein 3B)
- AHCTF1 (AT-hook containing transcription factor 1)
- METTL16 (methyltransferase 16, RNA N6-adenosine)
- ZNF552 (zinc finger protein 552)
- C3 (complement C3)
- DNAJC3 (DnaJ heat shock protein family (Hsp40) member C3)
- CIAO3 (cytosolic iron-sulfur assembly component 3)
- CCR2 (C-C motif chemokine receptor 2)
- PDE6C (phosphodiesterase 6C)
- HS1BP3 (HCLS1 binding protein 3)
- CEP70 (centrosomal protein 70)
- BMP15 (bone morphogenetic protein 15)
- RAB3IL1 (RAB3A interacting protein like 1)
- USP5 (ubiquitin specific peptidase 5)
- TBX19 (T-box transcription factor 19)
- H2BC21 (H2B clustered histone 21)
- TMEM134 (transmembrane protein 134)
- PAQR4 (progestin and adipoQ receptor family member 4)
- IFT46 (intraflagellar transport 46)
- CILK1 (ciliogenesis associated kinase 1)
- KCNA3 (potassium voltage-gated channel subfamily A member 3)
- BMAL2 (basic helix-loop-helix ARNT like 2)
- TFAP4 (transcription factor AP-4)
- PIK3C2B (phosphatidylinositol-4-phosphate 3-kinase catalytic subunit type 2 beta)
- PRRG4 (proline rich and Gla domain 4)
- COG4 (component of oligomeric golgi complex 4)
- PIP5K1C (phosphatidylinositol-4-phosphate 5-kinase type 1 gamma)
- APOL6 (apolipoprotein L6)
- ARMC7 (armadillo repeat containing 7)
- MUL1 (mitochondrial E3 ubiquitin protein ligase 1)
- PMCH (pro-melanin concentrating hormone)
- CHRNA5 (cholinergic receptor nicotinic alpha 5 subunit)
- SAMD9 (sterile alpha motif domain containing 9)
- RIN1 (Ras and Rab interactor 1)
- CHMP1A (charged multivesicular body protein 1A)
- ORAI3 (ORAI calcium release-activated calcium modulator 3)
- TTPAL (alpha tocopherol transfer protein like)
- NPFFR1 (neuropeptide FF receptor 1)
- TESK1 (testis associated actin remodelling kinase 1)
- MITF (melanocyte inducing transcription factor)
- BTN3A3 (butyrophilin subfamily 3 member A3)
- DDB2 (damage specific DNA binding protein 2)
- FADS2 (fatty acid desaturase 2)
- TMEM254 (transmembrane protein 254)
- AGO4 (argonaute RISC component 4)
- ZDHHC14 (zDHHC palmitoyltransferase 14)
- MAP4K3 (mitogen-activated protein kinase kinase kinase kinase 3)
- CD244 (CD244 molecule)
- AGPAT3 (1-acylglycerol-3-phosphate O-acyltransferase 3)
- ATG2B (autophagy related 2B)
- RFXAP (regulatory factor X associated protein)
- TNRC6B (trinucleotide repeat containing adaptor 6B)
- CAPN5 (calpain 5)
- MANSC1 (MANSC domain containing 1)
- RAB11FIP1 (RAB11 family interacting protein 1)
- MACO1 (macoilin 1)
- FCHSD2 (FCH and double SH3 domains 2)
- MILR1 (mast cell immunoglobulin like receptor 1)
- ZSCAN31 (zinc finger and SCAN domain containing 31)
- DPY19L2P2 (DPY19L2 pseudogene 2)
- OSBPL11 (oxysterol binding protein like 11)
- SLC12A2 (solute carrier family 12 member 2)
- TBCCD1 (TBCC domain containing 1)
- SYNJ2BP (synaptojanin 2 binding protein)
- PITRM1 (pitrilysin metallopeptidase 1)
- DEPDC1 (DEP domain containing 1)
- OTUD3 (OTU deubiquitinase 3)
- MRM1 (mitochondrial rRNA methyltransferase 1)
- TXNDC15 (thioredoxin domain containing 15)
- TSPAN32 (tetraspanin 32)
- RBM4B (RNA binding motif protein 4B)
- ITGA2 (integrin subunit alpha 2)
- APBB3 (amyloid beta precursor protein binding family B member 3)
- CYSLTR1 (cysteinyl leukotriene receptor 1)
- TMEM39B (transmembrane protein 39B)
- SNX15 (sorting nexin 15)
